Organism: Homo sapiens
Source: Enrichr library LINCS L1000 Chem Pert Consensus Sigs
Set type: genes differentially expressed after treatment with a drug or compound
Resource: https://maayanlab.cloud/sigcom-lincs/#/Download

Up-regulated or higher (246):
ABAT, ACSL1, ACTA1, ACTC1, ADCY9, ADM, AGT, AK1, AK4, ALDH8A1, ALG8, AMACR, AMOTL2, APLP2, AQP1, AQP4, ARAP2, ASAP3, ASRGL1, ATP6V0E1, AZGP1, BAALC, BAZ1B, BBOX1, BEX1,
BHMT, C4BPA, C5, CA12, CALR, CAMK2N1, CANX, CAP2, CBX5, CCNA2, CCT6A, CDC25B, CDC50A, CDH2, CERS2, CFI, CGA, CHI3L2, CKM, CLIC3, CLNS1A, CNDP2, COL4A3, CPS1, CREB3L2,
CRYAB, CSGALNACT1, CTSG, CTSW, CTSZ, CX3CR1, DAPK1, DCPH1, DEFB1, DHRS2, DHRS3, DIRAS3, DKK1, DLG5, DNAJB1, DPP4, ECHDC2, EFEMP1, EFEMP2, EFHD1, EIF1AX, ENC1, ENG, ENPP2, EPS8L2,
EXPH5, F3, FAM111A, FGFR3, FHOD3, FKBP10, FLRT3, FOLR1, FOXL2, GAB2, GALNT10, GALNT11, GATA2, GFAP, GGT1, GGTLC1, GLB1L2, GLG1, GOLPH3, GPM6A, GPR37, GPSM2, GREB1, HACD2, HEG1,
HIP1, HMGB2, HOXC6, HP, HPN, HSPB8, ID4, IFRD2, IL13RA1, KANK1, KEAP1, KIAA0232, KIF20A, KLHDC8A, KMT5B, LAMP5, LBP, LGR4, LIMCH1, LIPC, LOX, LPCAT1, LRRN3, LSM5, MAN2A1,
MAP3K5, MAP7, MAST2, MCFD2, MEA1, MED1, MED13, MELK, METRN, METTL9, MLC1, MSH6, MYBPC1, MYO6, NAV2, NBPF10, NCAN, NDNF, NDRG1, NFATC3, NNAT, NNMT, NPR3, NPY, NR1D2,
NRP1, NUSAP1, OPN3, OSMR, PACSIN3, PAQR6, PCLAF, PCYOX1, PDPK1, PEG3, PGC, PHACTR2, PLAAT4, PLK1, PLOD2, PPP1R3C, PRODH, PSMB8, PSMD2, PTPN13, PURA, PXDN, RABGAP1, RAD23B, RAP2A,
RBP1, RCN2, RDX, REN, RHBDF1, RHOBTB3, RNASE2, RNASE3, RPS27L, RRM1, S100A10, S100A11, S100A6, SCP2, SERPINA3, SERPINB2, SERPIND1, SERPINH1, SFTPA2, SFTPB, SFTPC, SIRT3, SLC16A4, SLC1A1, SLC27A2,
SLC4A3, SLC4A4, SLC75A1, SLC7A5, SLN, SMAD3, SMARCA1, SMARCA2, SPIN1, SPINK2, STAR, SYNJ2, TACSTD2, TAF15, TARP, TCAF1, TCEAL4, TCTA, TCTN1, TESC, TF, TMEM123, TMEM126B, TMSB15A, TNNC1,
TNNI2, TNNT1, TOP2A, TPST2, TSEN2, TSPAN5, TTC39A, TTN, TYMS, UBR7, VLDLR, WEE1, WIF1, WNT5A, XPO1, XPOT, ZBTB38, ZBTB43, ZC3HAV1, ZDHHC11, ZNF432

Down-regulated or lower (246):
A2M, AACS, ACKR1, ACKR3, ACOT7, ACP5, ADAMDEC1, ADH1B, ADH1C, ADIPOQ, ADRA2A, AKAP12, AKR1B10, AKR1C3, ALDH1A1, ALOX5, AOC3, AQP9, ARHGAP15, ARHGEF40, ASPH, ASPN, ATF3, ATP2A3, ATP5PD,
BCHE, BCL2A1, BCL6, BIRC3, BPHL, BTG2, BTG3, C1QA, C5AR1, CCL19, CCL20, CCL5, CD14, CD163, CD27, CD36, CD40, CD86, CD9, CDH1, CDH19, CFD, CHGB, CHIC2, CHRDL1,
CHST15, CLEC4A, CLEC7A, CLIC5, CLMN, COL6A1, COL6A2, COQ8A, CORO1A, CPA3, CRIP1, CSTA, CSTB, CTSC, CTSK, CXCL1, CXCL10, CXCL12, CXCL13, CXCL8, CXCL9, DCK, DDIT4, DEPP1, DMXL2,
DNAJC12, DNASE1L3, EBP, EGFL6, EIF5, ELOVL4, ENTPD1, EPHA3, EPHX1, EPYC, ETNK1, FABP4, FABP5, FAM13A, FCGR2A, FCGR2B, FCGR3B, FEZ1, FGL2, FKBP1B, FN1, FOXF1, FUCA1, FXYD3, G0S2,
GEM, GGH, GNAS, GNG11, GPX2, GPX4, GREM1, GTF2B, HLA-DPA1, HMGN3, ICAM1, ID1, IER3, IFI27, IGFBP2, IL1R2, IL27RA, IL7R, IRS2, ISG20, JAG1, JCHAIN, JMJD6, KRT19, KRT6A,
KRT8, L1CAM, LAMB3, LCK, LGALS3BP, LMO4, LMOD1, LPAR6, LSR, LTB, LTF, LYZ, MAGEA12, MAGEA3, MAGEA4, MAGEA6, MAGED1, MEOX2, MMP1, MMP10, MMP9, MNAT1, MREG, MS4A1, MS4A4A,
MS4A6A, MSLN, MT1F, MUC16, MUC4, MX2, MYO1D, MZB1, NCF2, NCF4, NMU, NPL, NR2F6, OLFM1, OLFM4, P2RY14, PARP2, PCP4, PDE2A, PEG10, PELI1, PELI2, PELO, PFN2, PHC2,
PHLDA2, PI3, PIK3IP1, PIR, PLCB1, PLEKHF2, PLN, POU2AF1, PPOX, PPP2R3C, PRKAR2B, QKI, RAB32, RAB38, RBM3, RELB, RGCC, RGS1, RGS10, RHOB, ROBO1, RRS1, RTN1, SAMD4A, SAMSN1,
SCAND1, SCG5, SCNN1A, SERPINB9, SERPINF1, SH3BGRL, SLC12A2, SLC24A3, SLC38A6, SMAD1, SNX7, SORBS1, SPR, SRPX, SUGCT, SV2B, SYNGR2, TFPI2, TGFA, TGFB1I1, TGFBI, TIMP3, TLR4, TM6SF1, TMEM158,
TMEM176B, TNFAIP2, TNFRSF17, TNFRSF21, TNS1, TOX, TPD52, TPD52L2, TPSAB1, TPSB2, TSC22D1, TSPAN4, TSPAN7, TUBB2A, UGT2B17, USP15, VCAM1, WDR45, WFDC1, XCL1, ZFPM2

Gene list: SA-1457992
